# RAF1 OE HUMAN GSE3542 SAMPLE 193

Organism: Homo sapiens
Source: KEA3, kinase perturbations GEO library
Content: genes that change after a single kinase is perturbed (GEO study)

Genes (284):
ABAT ABCA12 ABLIM1 ACKR3 ACSL3 ADGRG1 ADIPOR2 ADIRF ADO AGA AGR2 AK4 ALCAM AMIGO2 ANOS1 AOPEP APBB2 AREG ARNT2 ASCL1 ASS1 ATP8A2 AUTS2 B3GALNT1 BAG3
BAMBI BBIP1 BCAS3 BCL2 BMERB1 BMI1 BNIP3 BRD3OS BSCL2 BTBD3 BTG1 BTG3 BUB3 CA12 CALB2 CALCR CASK CAV1 CBFA2T3 CCDC170 CCDC22 CCDC6 CCN5 CCND1 CD302
CDV3 CELSR2 CEMIP2 CHST15 CLIC3 COL9A3 CPE CRABP1 CRNKL1 CRYBG1 CSTA CTNNAL1 CXCL12 CYBA DCPH1 DDIT4 DDX21 DHX9 DKK1 DLC1 DLG5 DNAJC12 DNAJC15 DYNLT3 EFEMP1
EFNB2 EGR3 EIF2S3 ELAPOR1 ELOVL2 ENAH EPB41L2 FAM216A FANCF FOXA1 FRAT2 FTL FTO FUT8 GALC GALNT7 GAPVD1 GATA6 GDAP1 GEM GFRA1 GHR GPATCH2 GPC4 GPC5
GPER1 GRB14 GREB1 GTF2I GULP1 HDGFL3 HLA-DRB1 HLA-DRB5 HSPA4L HSPB8 ID1 ID2 IER3 IFI27 IFNGR2 IFT57 IGF1R IGFBP2 IGFBP4 IL24 INPP4B INPP5F IRS1 IRX5 IVNS1ABP
JAK2 JMJD1C KCTD3 KIAA0232 KIF16B KIF5C KITLG KRT19 KYNU LAPTM4B LIN7C LINC00623 LPGAT1 LRIG1 MACF1 MAFB MAGED1 MDK MED13L MEGF9 MGP MID1IP1 MINPP1 MLPH MPDZ
MPZL1 MRPL42 MRPS2 MSMB MTDH MXI1 MYB MYBL1 MYC MYLK MYO10 MYO1B NEDD4L NETO2 NHERF1 NINJ1 NMD3 NPY1R NRBF2 NRP1 NUPR1 OSR2 OSTM1 PALLD PAPSS2
PCP4 PDCD4 PDGFRL PDZK1 PGR PKP4 PLCB4 PLEKHF2 PLK2 PLOD2 PLS1 PMAIP1 PMP22 POLE3 PPDPF PPM1E PPP1R3C PREPL PRKD3 PRSS23 PSAT1 PTBP2 PTGES PTP4A1 PTPRG
PTPRK PXDN RAP2C RAPGEFL1 RASGRP1 RBBP8 RET RHOB RHOBTB3 RND3 ROBO1 RRN3 RRN3P2 RXYLT1 S100A14 SACS SCUBE2 SDC2 SELENBP1 SEMA3C SEMA4C SERPINA3 SGCG SGK3 SH3BGRL
SHROOM2 SIDT1 SLC12A7 SLC19A2 SLC1A1 SLC24A3 SLC27A2 SLC39A6 SLC39A8 SLC3A2 SLC6A14 SLC7A2 SLC7A5 SMAD7 SOX3 SOX4 SOX9 SPANXB1 SPIN1 SPOUT1 STC1 STC2 SYTL2 TACC2 TBC1D16
TCN1 TFF1 TFF3 TFPI TGIF2 THADA THBS1 TIMP1 TM4SF1 TMEM135 TMEM164 TMEM268 TMPRSS3 TPD52L1 TRPS1 TSKU TSPAN3 TSPAN4 TSPAN5 TSPYL5 UBA1 UBA5 UBL3 UGCG UGDH
VAV3 WASF3 WWP1 XBP1 XK ZBTB10 ZBTB6 ZHX2 ZNF32
